Organism: Homo sapiens
Source: Harmonizome dataset NIBR DRUG-seq U2OS MoA Box Gene Expression Profiles
Set type: drug perturbation
Association: gene-drug perturbation associations by differential expression of gene following drug perturbation
Measurement: gene expression by RNA-seq

Decreased expression (2):
- LRRC37B (leucine rich repeat containing 37B)
- NFKBIA (NFKB inhibitor alpha)

Gene list: BB-18-OM53_0.01uM
Dose=0.01uM, 1-{(S)-3-[3-(4-Chloro-phenoxy)-azetidin-1-yl]-1-hydroxymethyl-propyl}-3-(5-cyclopropyl-2-methyl-2H-pyrazol-3-yl)-urea, Chemokine CCR3 Antagonists targeting CCR3 (Novartis, 10127259)
Link: https://pubchem.ncbi.nlm.nih.gov/compound/10127259
